# PKN1 knockdown 96h A375

Organism: Homo sapiens
Source: Enrichr library L1000 Kinase and GPCR Perturbations
Set type: genes differentially expressed after knockdown, knockout, mutation or overexpression of the named gene
Resource: https://clue.io/

Up-regulated or higher (300):
SMG6 ABI1 BHLHE40 NPPB GPR35 POLR1E ZNF79 LSR OARD1 ALDH1L1 NOAZFP HKDC1 TBX19 ATF7IP2 CEBPB ERICH1 COL11A2 RNGTT GADD45A SH3BP4 TRAF6 RPAP1 CHL1 TRAP1 TOP3A
GFUS DNAJB12 CELF1 ZNF197 ZNF142 TTC17 NFKBIB TMEM183A KIAA0586 SNX19 FOXL1 OR7C1 SARS2 TRIM38 CGGBP1 WDR4 CWC25 OSTM1 YAF2 BCAS4 EHD1 WEE1 OR52A1 UMPS LOXL2
RSPH14 DCLRE1B PRKAB1 SRD5A1 MAP3K14 PDSS1 GPN3 CDKL2 WWC1 ZNF202 XRCC6 QTMAN CCNP CPAP RAD54L2 KIF18B VDR ARAP2 IL36RN DOCK3 SELL CIC NRG1 HUWE1 NXF2
POT1 AFG2B RPL7 HOXB3 CELF2 DHX34 FARS2 RUNX1 MYH3 VPS37B LRP5L SP1 PDCD2 FKBP1A SMNDC1 DRC9 JPT2 PCDHA3 QSER1 ZCCHC8 ZNF16 PML CLCN5 ATG10 RNF31
PPP3R1 TBC1D10B PVR ADPGK ARK2N ABL2 UBAP2 HEMK1 LPCAT3 ILF3 NLE1 HIPK3 PPP3CC HIBCH LCP2 VWA8 SEC24A SLC25A14 PGS1 EIF3J CST2 ZNF473 MLLT10 BTN2A1 INTS15
TCOF1 FGF23 FOXC2 CCHCR1 MMP8 KLKB1 TICAM1 HYDIN PSG9 PSG11 SLC39A9 HMGXB3 OSBP PRPF38B MYC UBE2I H2AC18 FASTKD4 SFT2D2 NF2 PALS1 WDR74 USP16 MET BCS1L
PLAGL2 MAK SPATA2 CCDC33 GLDC UBL5 BRD2 ZNF236 CCL27 CEP192 LOC100129648 AAAS NRBP1 FURIN RPL3 CEP43 NIPA2 SCNN1G MUC6 OR7E24 TUBGCP2 COPS8 EIF4E2 RORB CEBPZ
GSTM5 FBXL15 TPD52 SPCS1 C5 PGGT1B RUBCNL SLC49A3 PRPF18 THOC5 CLN6 LOC100130331 TMEM74B TATDN2 NR1D2 TYW1 SRC ZNF384 EIF2B1 PGCKA1 KIF5A KHDC4 NDUFS3 OR2B6 EIPR1
RPL32 TUBGCP5 CCDC88C STRN URB2 IGHG1 PLK3 AHI1 PECR TOMM70 GOLT1B STIM1 FNTA ZNF460 NFATC1 SENP5 KCNG1 SP2 AFF4 ASAP1-IT1 RCE1 WSCD2 GEMIN6 CXCL2 RIOK3
ATP5PO LIG3 RDH8 AUP1 PRL GRB2 RPS24 SUV39H2 SLC5A5 NEUROD4 ADAM20 CD68 PDPR HRAS ZNF764 SUSD6 HS3ST3B1 DNAI1 RRP8 TAPT1 CCDC93 GADD45B B4GALT1 CLK3 CYP4A22
GPD2 DDX51 NECTIN1 SERPINA5 PCDHA2 DNAI2 EGR1 RAB3D GNPDA1 ZNF518A PTPN11 AP1S1 KRTAP5-8 SLC25A24 LYRM4 FAM204A LAGE3 DHX29 MAPKAPK2 SPTBN4 NSD1 YTHDC1 LOC730227 NUP93 ENOX2
NFX1 SIGLEC7 WWOX VN1R1 METTL1 MLL4 EDA2R POLR1G ZNF200 PRB1 GLRX3 RRP9 GNG13 UIMC1 RCHY1 SNX5 LARP4B SQOR PTPRR SNAPC4 PTCD1 UBN1 TJP1 PPRC1 PELI1

Down-regulated or lower (300):
AANAT, ABCA6, ADAM10, ADAM7, ADAMTS7, ADGRB2, ADGRE3, ADRA2B, AFF1, AGGF1, ANP32CP, APC2, ASMTL-AS1, ATF7IP, ATG12, B9D1, BAK1, BET1, BFSP2, BMP10, BMP8B, BRD7P3, BRS3, BTN2A3P, C5orf15,
C8orf44, CACNG4, CADM4, CALCR, CAPN11, CBARP, CCDC82, CCS, CD6, CDC27, CDH16, CDK5R2, CELA2A, CELA2B, CEP41, CERNA1, CHRM2, CHRNA10, CHRNA4, CHST8, COPS7B, CRHR2, CRYBA4, CRYBB1, CTAGE11P,
CYB561, CYP11B1, DACH1, DAPP1, DCAF6, DCLK2, DEFB126, DGCR6L, DIPK2B, DNA2, DUX4L8, ECH1, ECT2, EDA, EDDM3B, EEF1B2, ELSPBP1, ENTREP2, EPB41, EPB42, EPOR, ERAP1, ERMP1, EVX1, EXD3,
FAM135A, FDPS, FECH, FGD2, FGF5, FKBP6, FN3K, FOXE3, FSCN2, GAS8-AS1, GDF11, GHRH, GJA3, GJA5, GOLGB1, GPR12, GPX5, GRIP1, GRP, GTF2IRD1, HBP1, HBQ1, HES2, HOXA3, HOXB2,
HR44, HSD17B7, ICAM5, IFNA2, IFT81, IL12RB1, IL13, IL4, ISYNA1, ITFG2, JAK3, KCNA1, KCNA2, KCND1, KCNG2, KCNH1, KCNH6, KDM4A, KDM8, KIAA1661, KIF25-AS1, KIR2DL2, KISS1, KLHL35, KLHL4,
KRT19P2, KRT37, KRTAP5-9, LCK, LILRA5, LIPE, LOC254896, LRIT1, LRP3, LRRC1, LRRC3, LRRC41, LSAMP, MAP2K4, MAP2K7, MAPK11, MC3R, MEST, MFN2, MGC12488, MIR622, MPDU1, MRPL13, MRPS11, MRPS14,
MT1G, MTMR10, MTNR1A, MTSS2, NAA40, NCLN, NCR1, NEU2, NEUROG3, NHERF2, NLGN3, NPBWR2, NPPA, NPVF, NR2C1, NR2F6, NRSN2, NSDHL, NSL1, NTN1, OCEL1, OLIG2, OR10H2, OR12D3, OR1A2,
OR1E1, OR1F2P, OR2F1, OR7E19P, OSBPL2, OSBPL7, P2RY2, PAGE4, PAX4, PCBP3, PCDHA6, PCDHB11, PCDHB12, PCDHGB5, PCYT1B, PDE6A, PDGFB, PDX1, PEX11A, PI4KB, PITPNM3, PLCB1, PLEKHA5, PLEKHM1, PLIN2,
PLK4, PLSCR2, PLXNB3, PPARD, PPM1B, PPP1R2C, PPP4R2, PPY2P, PRLR, PRO2964, PRUNE2, PRX, PYY2, RAD50, RAP2B, RASSF8, RBM4B, RBMXL2, RBMY2FP, REPS1, RFTN1, RHAG, RHCE, RNF17, RPL10A,
RRM2, RS1, RTL8A, RWDD2A, SCGB1D2, SGTA, SIGLEC8, SIK2, SLC23A2, SLC2A11, SLC2A4, SLC34A1, SLC8A1, SLC9A2, SLC9A6, SLITRK2, SLITRK3, SMAD4, SMG7-AS1, SMIM2, SNN, SNTB2, SNX7, SOS2, SOX18,
SOX4, SPAM1, SPHK2, SPINT3, SPPL2B, SRP19, SSTR1, STAG3L4, STK38L, TAS2R9, TCF7L2, TCP10L3, TENT4A, TFR2, THAP3, TMEM143, TNP2, TP53AIP1, TP53I3, TPGS2, TRBV10-2, TREH, TRIM23, TRIM37, TSPO2,
TSR3, TSSK1B, TTC38, TXNRD2, UBE2Q1, UCP3, UFL1, UNC45A, VCAN, WDR62, WFDC8, WNT2B, WSCD1, YTHDC2, ZBTB7A, ZDHHC17, ZKSCAN4, ZKSCAN7, ZNF154, ZNF224, ZNF345, ZNF41, ZNF571, ZNF778, ZSWIM8
